# BRD-K71166745

Organism: Homo sapiens
Source: Harmonizome dataset LINCS L1000 CMAP Chemical Perturbation Consensus Signatures
Set type: small molecule perturbation
Association: gene-small molecule associations by differential expression of gene following small molecule perturbation
Measurement: gene expression by L1000 assay

Decreased expression (2):
TOR1A, TOR1B
